Perturbed factor: SIRT1 (DataSet_03_410)
Species: Homo sapiens
Database: KnockTF
Method: differential expression after knockdown or knockout of a transcription factor or cofactor; direction is not given

Most changed genes, in the source's order (500):
SERF1A, ID2, ANKRD1, XKRX, TBXAS1, LEFTY1, CYP24A1, ID3, ZFP92, SLC27A2, COL4A6, PCDH15, ATOH8, KRT4, DUSP2, OLR1, WFDC2, ISLR, LBH, IGF2, SBK2, GPR62, MUC4, DNAH7, PALMD,
PPP1R1B, SPON1, PSG9, PSG4, JPH2, CNTNAP4, S100P, NAP1L2, PADI3, GPNMB, SPARC, NNMT, CPZ, BEST4, SLC22A20P, APBB1IP, ELANE, SPNS3, KRT14, TRPV4, DNALI1, MEI1, FOXA3, NR4A3, CAPNS2,
GOLGA6B, CALB2, COL13A1, PCDHGA10, KCNH7, UCN2, SERPINA1, PNMT, MAGEA9B, SPATA46, ARMCX2, TUBA3E, KLRC2, F13A1, RPH3A, LOC728392, PCDHGA12, COL14A1, PKDREJ, SELE, PCDH17, EDA, LGI4, COL1A1, TRO,
FSTL5, H4C4, ITGAM, VIT, KRT17, MT1H, DYDC2, DNAJC12, GPR156, FOXI1, CA2, GFI1, PPP1R16B, OTOA, GJB6, ABCG1, FMO4, PADI4, S100A14, PLXNA4, ENPP3, ETV7, FXYD7, KRT15, SSX4B,
SMO, MYL9, NCAM2, SLC1A1, MPZ, SCN4A, LRRC32, CIBAR2, CD27, C19orf18, FLRT1, TUB, IGFBP3, TAS2R19, CATSPER1, PITX3, CRABP1, GLUD2, FOXS1, PACSIN1, ZDHHC22, PRCD, HTR2B, SERPING1, VTN,
SDR16C5, RAPSN, LAMA3, TMT1B, SIGLEC15, SLC4A9, CMPK2, FBXO32, TRPA1, FBLN2, CAND2, TRIML2, MAGEA1, RAD21L1, CD248, ICOSLG, TNFSF12-TNFSF13, GJB2, ATP8B4, ALPK2, FBLN5, SSX2, IGFALS, MEOX1, IFI16,
SIRT1, PDE2A, IL1RAPL1, SFRP5, PTGS2, PCK1, GABRA3, VIL1, SPI1, HCK, ARMCX1, CCDC116, SIRPB1, IL7R, CSF1R, SSPOP, RNF151, LRRN4, NR2E3, NPFFR1, GLIPR2, MAGEA12, ESAM, CSAG1, IGFBP1,
SELPLG, SLPI, SEMA4A, FSTL4, CLXN, OLFM1, COL1A2, CCDC85A, DAPK1, TNNT3, ARX, NACAD, VPREB3, VEPH1, ID1, TAS2R3, MUC5B, PROC, TUBA3C, GPR20, PAPPA, VWA5B2, EDIL3, SPDEF, SPACDR,
MUC16, FA2H, PCDHGA11, BICC1, HPCAL4, SHISA3, VN1R1, CRB2, LRRC34, COL3A1, PDK4, ARHGAP22, SNCG, SNAI2, MMP1, TRIM55, PSG1, COL20A1, SLFN11, GCNT4, CLMN, NAPSA, HAVCR1, MAGED4B, MAGED4,
SLC38A3, NXPH2, SLC2A14, ANXA8L1, CFH, OR2A5, CAVIN2, GPR179, ALX4, CLEC17A, COL15A1, LINGO1, RXFP4, SPON2, SH3PXD2A, CDNF, ADAM21, CYBRD1, TSPAN1, TSPAN8, MAGEA3, SLC2A12, OTOF, DNAH10, USH1C,
EGLN3, CKMT1A, KLHL31, FGF21, TRIM29, KBTBD8, UNC5A, CHRD, SYN3, MAL2, HS3ST5, HYDIN, SOX21, DIRC1, PCDHA3, SYT3, C11orf91, ZSCAN10, PLCH2, MAGEA6, CDX2, IZUMO1, C4BPB, HIGD1B, MME,
GABBR2, HPX, TNFRSF19, TMEM37, ZNF711, SPNS2, COL5A1, HOXD4, HAAO, BEX4, NR5A1, CXCL12, IFI27, H1-3, NR2F1, ASB18, DMKN, FABP6, CD69, CCDC80, C1QTNF8, ESPN, FOXE3, CTRB1, TEX19,
GFAP, CPAMD8, CCDC13, BMPR1B, DNAJA4, SCRT1, VSIG2, C11orf16, ANGPTL7, MYB, PLEKHA6, HCN4, LRRIQ1, FBXO16, VWF, P2RY4, CRHR1, TUBAL3, DLEU7, DNAH6, IL17REL, TMEM45A, DDO, HUS1B, FCER1G,
LRRC14B, CATSPERT, PKDCC, RGPD2, VIPR1, H4C9, GOLGA7B, ZNF610, NDP, STPG4, PCDHGB7, CCDC149, SLC39A8, ITGB3, INSYN2B, HMSD, LRP4, DLX2, LRRIQ3, RGS7, SLC22A13, KCNK13, FCGR2A, DNAI7, ASPDH,
CDHR4, TMEM183BP, ABCA4, WNK4, GPX3, CCDC148, SLC6A12, TBX4, ZNF442, RORC, CATSPERE, BOLL, DLL4, GPRASP2, TPSD1, LHX1, ITM2A, NOSTRIN, NT5E, PRODH, GDF6, GREM1, CSAG3, KLRC4, OXER1,
AMMECR1, TEX56P, HGC6.3, CD274, PCDHB15, AREG, SLC39A10, DHRS9, ETV1, KCNQ1, COL17A1, HIPK4, COL4A4, NEDD9, C1QTNF12, PCDHA5, TLX1, IRF5, CSF3, SLC4A11, ESRRG, SIGLEC1, LRP1B, MYOM2, GPRIN3,
XYLT1, ANO5, ENTPD3, SSTR5, NBL1, IL15RA, PDGFD, PKD1L2, ARNT2, SNCA, PGC, PLIN4, DENND2C, CDHR2, PTGER2, ICAM2, ANTXR2, OR2A4, SLC4A7, SERTAD4, ENTPD8, QPCT, HRH3, SCN5A, CHRNG,
EMX1, TENT5C, SIPA1L2, ZNF878, TPM1, POLN, H2AC15, COL5A3, SPOCK3, KRT83, PARM1, MDGA1, LRIT3, INSYN2A, TBX15, TLR9, SV2A, C19orf38, CCNP, EPHA7, BEST1, GPR146, NTRK2, GGT5, SYT12,
CAPN11, ETV5, ADRA1B, GJC3, SNCB, RRAGD, MYOZ1, TMEM233, SMAD6, OPRD1, PCDHB6, PLAC1, KIT, LTC4S, STAC, HS3ST1, NUDT10, IFFO1, HPN, SOX10, COL4A3, PXDN, CNIH2, RBMS3, FST,
LRRC10, GRAMD1B, MAP6, TMEM278, EIF4EBP3, ZCCHC24, JAZF1, TRIB3, TCF24, SLC47A2, LILRA2, NPR1, PCDHGA1, GPIHBP1, BEST2, CALCRL, LRFN5, SEMA3A, ASS1, SPATA17, CFAP299, CFB, TNFRSF11B, CKM, RGN
